BRD-K70721203
Homo sapiens, Harmonizome dataset LINCS L1000 CMAP Chemical Perturbation Consensus Signatures

Set type: small molecule perturbation
Association: gene-small molecule associations by differential expression of gene following small molecule perturbation
Measurement: gene expression by L1000 assay

Increased expression (242):
ZBTB1, CRBN, ARGLU1, PCLAF, TEFM, SDHD, ZBTB35, CAPN7, PCNP, MSH3, DCTN4, PAIP1, PIGC, COMMD10, HDGFL3, ARMC1, FZD6, CD58, MATR3, AKAP8, PCDHGB5, FGA, DARS2, WDR48, SUCLG2,
TTC33, TMEM267, EEF1E1, PFDN1, PSMD10, MRPL42, DNAJC24, RXYLT1, ANKRD49, RABGGTB, CLDND1, DCTN6, FAS, CLK4, NSA2, MOSPD2, RNGTT, VPS13A, PIGN, CD80, PRPSAP2, RGS1, NNT, PURA, NDUFAF4,
SNRPD1, RWDD3, ZWILCH, POLI, GSTCD, LAIR2, SIAH1, PLA2G4A, PTPRM, WASHC5, CDYL, TXNDC15, HIKESHI, TMEM126B, MEX3C, SCP2, RNF128, EIF3H, CREM, TMEM100, RPE, CHMP2B, MYO7A, CDKL3, XRCC4,
RPL23AP32, YAF2, MRPS28, YEATS4, SLC41A3, METTL3, ABHD17B, GTF2A2, TSFM, PDE4D, UGGT2, SDHAF3, UBE2B, RSL24D1, MRPL13, MPDZ, MLLT11, IER3IP1, SNCAIP, SCCPDH, UBE2D2, TSPAN6, NTAQ1, RAB23, RPS17,
STRN3, CCKAR, EIF3E, DNAAF2, PPM1A, MTRF1, CD53, SUMO4, CLIP1, SLCO2B1, PUM2, ATP5F1C, DHFR, UQCRC2, RBM19, ZNF277, KIF14, MRPS30, RNF14, ID2, CCNG1, SNTB1, MELK, SMIM8, TASOR,
PHF20L1, HNRNPK, CEP41, MAPKAPK5, ZCCHC4, CRYBG3, CREBZF, C11orf71, CZIB, DLAT, TMEM230, CHMP5, XPOT, BAG2, TUSC3, AP5M1, UNC45A, ZFR, ZBTB25, RPS27L, CSNK1G3, SLC26A2, TBC1D19, KCNJ8, DELE1,
FNDC3A, PSMG2, APEX1, SLC25A40, ARHGAP15, SNX24, HOXA10, FGL1, NDUFS4, PDSS1, FGG, UIMC1, ERCC4, RBM7, NPM1, SKP1, SELENOF, TOGARAM1, UBE2V2, STXBP6, EXOG, PRDX3, HLA-F-AS1, PMPCB, CANX,
SSR1, SCFD1, ZNF22, SMAD4, GTPBP8, OGG1, COX7C, PTS, MED21, FASTKD3, NOL8, NME7, DZIP3, RPS29, SLC4A4, HEATR3, HIF1A, CHCHD3, PSMA3, TANK, MRPL34, ANXA7, ABITRAM, PRMT3, NUDT6,
SEPTIN8, ERCC8, RAB3GAP2, EIF3M, ARFGEF2, KIF5B, MINDY3, NMD3, ZZZ3, MYCBP, RTRAF, RPL26L1, GABPB1, DUSP12, WAC, CDC14B, HOXA11, SUB1, TESC, ZMYND11, CD200, POLA1, NPY6RP, ZNF33B, CD34,
MRPS33, SREK1, TRA2A, DR1, RFTN1, RPS6KA3, TSPAN12, EIF3J, MORC4, TMEM260, MLLT10, METAP2, VPS13C, CD69, OSBPL1A, H2AC25, SNAPC3

Decreased expression (213):
EEF1A2, ATOSB, GRK3, HIF1AN, PLXNB2, PREB, PELP1, SLC2A6, AMPD2, PIP5K1C, LMAN2L, EFHD1, GOLGA3, EHBP1L1, GPATCH1, NRXN2, AP2A2, IRF3, ZBTB48, MFN2, CDK16, KIF22, CKMT2, SIPA1, IGLL1,
SCARB1, RNF2, PACSIN2, PRPF6, CYB5R3, FBXO42, PKD1, TFPT, DUSP26, UBE2O, SART1, ACADVL, CCDC22, TOR3A, MAP4K2, CHMP1A, GYS1, PLA2G15, BSN, DGKZ, TSSK1B, SUN2, PPP1R7, SPECC1L, LDLRAP1,
S100A5, DRAP1, XAB2, CELSR3, YKT6, KIF3C, CEP131, CD300C, PDLIM7, TUBGCP2, NCDN, KCNH1, UBA1, ASCC2, MAP3K11, ARFGAP2, PHKG2, LRP3, TSPAN9, ANKRD27, LIMS2, CBX7, PRR13, ADRB2, INTS1,
SLC16A3, TFE3, ARHGEF4, SPATA2L, GNAZ, ALAS1, RBM42, PSMD2, MMP3, KIAA0930, NACAD, PNPLA6, TTC39A, HDLBP, PSMD13, SMG6, FXYD7, HPCAL4, AARSD1, PLXND1, E4F1, WRAP53, EIF2B4, PCDHGB4, MNMIP1,
PAK4, ARMH3, NIT1, NUDC, CACNG4, GFOD2, SRF, FLII, GBF1, POLR2A, RNF25, CLIP2, C1orf35, RRBP1, AEBP1, ARHGAP33, NADK, DGS2, RNF41, RECQL4, RPA2, MEGF6, HK3, FGR, WDR62,
ASB6, STK38, MGAT1, CRY2, PLAAT1, SF3B2, SREBF2, HLX, EIF3B, EDC4, PICK1, AP2M1, FTSJ3, SBF1, RNF216, ABCB9, ITGA5, GCN1, PSEN2, KIF2C, RANGAP1, RNF40, PIMREG, DLGAP5, SUSD4,
GPC1, PRSS50, TFIP11, CNKSR2, AP2S1, RBM10, IQCE, NOC2L, TBCD, MMP15, RXRB, NTN3, HSPB3, PLEKHO1, CACNA1I, WDR13, TRIM28, DDX6, TOM1, ADGRB2, TCL1B, ADCY2, DCTN1, IFT122, COLGALT1,
SAE1, GTPBP1, DPYSL4, MKRN1, TALDO1, CPTP, SMARCD2, FAM131A, SYNGR1, RNF187, ALAS2, FGFR3, TCF25, TCL6, HPS4, SH3BGRL3, ATP13A2, ZNF408, CTSD, ACTN1, TAX1BP3, GPKOW, SF3A2, DPEP2, LRCH4,
MIS18BP1, JAG2, DNMT3L, RUBCN, SLC4A3, NELFB, EPHX1, CCS, CCDC9, BAG6, ZER1, TUBG2, UBXN6
